Organism: Homo sapiens
Source: Enrichr library HDSigDB Human 2021
Set type: gene signatures collected for Huntington's disease research
Resource: https://www.hdinhd.org/

Genes (105):
ABHD3, ACAN, ADARB1, ADM, AGMAT, AIM2, ALX3, ANGPTL1, ANGPTL7, AP1S2, ARHGAP6, ARID5A, ARL4C, ATOH7, CALB2, CARD9, CCBE1, CCR1, CD24, CDK1, CERKL, CLEC18A, CLEC18B, CLEC18C, CNTNAP2,
CPNE4, CRTAM, CYP2S1, DCAF8L1, DCAF8L2, DDX11, DDX11L8, DDX12P, DEFB1, DIRAS1, DSP, DUOX2, DUS1L, ELOVL7, EMX2OS, ENO3, EOMES, EPHX1, EPPK1, ESM1, FSTL1, GALNT14, GHRL, GPAT3, GRB14,
HDC, HMOX1, HOMER1, HSPB3, HSPB7, IBSP, INHBB, ITPR1, KCNG1, KCNH2, KCNH5, KCNJ13, KDF1, KLK1, LANCL3, LHX2, LHX9, LIF, LIPG, LMOD3, LXN, LY96, MAFB, MEPE, MICAL2,
MITF, NEURL3, NEUROD1, NEUROD6, PCP4, PLSCR5, PSMD6, PVALB, RAB3IL1, RARB, RTKN2, SALL4, SAV1, SIX4, SLC44A3, SLC47A1, SLC47A2, SLC4A11, SNTB2, SOCS2, SPTLC3, SRL, SYNE4, TESC, TEX14,
TMEM108, TTLL6, TTR, TYRP1, ZIC5

Gene set: Markers Of Cochlear Nuclei In Myelencephalon PMID22996553
Study: PMID:22996553
